Gene list: 24hr diazepam
Species: Rattus norvegicus
Database: Enrichr library TG GATES 2020
Set type: genes differentially expressed in rat or human cells and tissues after a compound
Resource: https://toxico.nibiohn.go.jp/english/

Genes (81):
- Fbxo5 (F-box protein 5)
- Eif4ebp3 (eukaryotic translation initiation factor 4E binding protein 3)
- Cyfip2 (cytoplasmic FMR1 interacting protein 2)
- Pmepa1 (prostate transmembrane protein, androgen induced 1)
- Exo1 (exonuclease 1)
- Pcmtd2 (protein-L-isoaspartate (D-aspartate) O-methyltransferase domain containing 2)
- Gsr (glutathione-disulfide reductase)
- Apon (apolipoprotein N)
- Ptpn4 (protein tyrosine phosphatase, non-receptor type 4)
- Abcc3 (ATP binding cassette subfamily C member 3)
- Clec14a (C-type lectin domain containing 14A)
- Slc22a4 (solute carrier family 22 member 4)
- Rfc5 (replication factor C subunit 5)
- Prlr (prolactin receptor)
- Ca3 (carbonic anhydrase 3)
- Ephx1 (epoxide hydrolase 1)
- Sqle (squalene epoxidase)
- LOC684841
- Mbtd1 (mbt domain containing 1)
- Sin3a (SIN3 transcription regulator family member A)
- Cdt1 (chromatin licensing and DNA replication factor 1)
- Zfhx4 (zinc finger homeobox 4)
- Osbpl3 (oxysterol binding protein-like 3)
- Plekhb1 (pleckstrin homology domain containing B1)
- Por (cytochrome p450 oxidoreductase)
- Mcm3 (minichromosome maintenance complex component 3)
- Gmnn (geminin, DNA replication inhibitor)
- Sesn2 (sestrin 2)
- Tmed3 (transmembrane p24 trafficking protein 3)
- Cbll1 (Cbl proto-oncogene like 1)
- Crem (cAMP responsive element modulator)
- Ldaf1 (lipid droplet assembly factor 1)
- Sdr42e1 (short chain dehydrogenase/reductase family 42E, member 1)
- Xpnpep2 (X-prolyl aminopeptidase 2)
- Ugt2b34l1 (UDP glucuronosyltransferase 2 family, polypeptide B34 like 1)
- Tnfaip3 (TNF alpha induced protein 3)
- Cryl1 (crystallin, lambda 1)
- Edem1 (ER degradation enhancing alpha-mannosidase like protein 1)
- Ugt2b1 (UDP glucuronosyltransferase 2 family, polypeptide B1)
- Oaf (out at first homolog)
- Gsta3 (glutathione S-transferase alpha 3)
- Mdm2 (MDM2 proto-oncogene)
- Ca1 (carbonic anhydrase 1)
- Ppm1k (protein phosphatase, Mg2+/Mn2+ dependent, 1K)
- Shroom1 (shroom family member 1)
- Traf6 (TNF receptor associated factor 6)
- Fbxo46 (F-box protein 46)
- Tm7sf2 (transmembrane 7 superfamily member 2)
- Rfwd3 (ring finger and WD repeat domain 3)
- Tnfsf13 (TNF superfamily member 13)
- Mcm5 (minichromosome maintenance complex component 5)
- Cyp4a1 (cytochrome P450, family 4, subfamily a, polypeptide 1)
- Msmo1 (methylsterol monooxygenase 1)
- Ypel3 (yippee-like 3)
- Eif1a (eukaryotic translation initiation factor 1A)
- LOC100912031 (uncharacterized LOC100912031)
- Pkp2 (plakophilin 2)
- Cyp26b1 (cytochrome P450, family 26, subfamily b, polypeptide 1)
- Zeb2 (zinc finger E-box binding homeobox 2)
- Pde4b (phosphodiesterase 4B)
- Crybg2 (crystallin beta-gamma domain containing 2)
- Atad2 (ATPase family, AAA domain containing 2)
- Acot4 (acyl-CoA thioesterase 4)
- Prss32 (protease, serine, 32)
- Hsd3b7 (hydroxy-delta-5-steroid dehydrogenase, 3 beta- and steroid delta-isomerase 7)
- Mboat1 (membrane bound glycerophospholipid O-acyltransferase 1)
- Txnrd1 (thioredoxin reductase 1)
- CRXOS
- Serpina7 (serpin family A member 7)
- Cpt2 (carnitine palmitoyltransferase 2)
- Slc22a8 (solute carrier family 22 member 8)
- Lgsn (lengsin, lens protein with glutamine synthetase domain)
- Gria3 (glutamate ionotropic receptor AMPA type subunit 3)
- Timeless (timeless circadian regulator)
- Aldh1a1 (aldehyde dehydrogenase 1 family, member A1)
- Mfhas1 (multifunctional ROCO family signaling regulator 1)
- Foxp1 (forkhead box P1)
- Hmgcr (3-hydroxy-3-methylglutaryl-CoA reductase)
- Chek1 (checkpoint kinase 1)
- Olr59 (olfactory receptor 59)
- Inhbc (inhibin subunit beta C)
